STK410281
Homo sapiens, Enrichr library Proteomics Drug Atlas 2023

Set type: proteins whose abundance changes after treatment with a compound
Resource: https://www.nature.com/articles/s41587-022-01539-0

Up-regulated or higher (148):
- ACVR1B (activin A receptor type 1B)
- ACVR2A (activin A receptor type 2A)
- ADGRG1 (adhesion G protein-coupled receptor G1)
- ADIPOR1 (adiponectin receptor 1)
- AHR (aryl hydrocarbon receptor)
- ANKRD36 (ankyrin repeat domain 36)
- APLP2 (amyloid beta precursor like protein 2)
- APOB (apolipoprotein B)
- APOE (apolipoprotein E)
- APP (amyloid beta precursor protein)
- AREG (amphiregulin)
- ATF3 (activating transcription factor 3)
- ATF6B (activating transcription factor 6 beta)
- B4GALT5 (beta-1,4-galactosyltransferase 5)
- BCL2L12 (BCL2 like 12)
- BMPR1A (bone morphogenetic protein receptor type 1A)
- BMPR2 (bone morphogenetic protein receptor type 2)
- CALCOCO2 (calcium binding and coiled-coil domain 2)
- CCDC57 (coiled-coil domain containing 57)
- CCPG1 (cell cycle progression 1)
- CCSAP (centriole, cilia and spindle associated protein)
- CD63 (CD63 molecule)
- CD82 (CD82 molecule)
- CERK (ceramide kinase)
- CHAC1 (ChaC glutathione specific gamma-glutamylcyclotransferase 1)
- CLDND1 (claudin domain containing 1)
- CPE (carboxypeptidase E)
- CPVL (carboxypeptidase vitellogenic like)
- CREG1 (cellular repressor of E1A stimulated genes 1)
- CTSA (cathepsin A)
- DHCR7 (7-dehydrocholesterol reductase)
- DNAH1 (dynein axonemal heavy chain 1)
- DNASE2 (deoxyribonuclease 2, lysosomal)
- ELOVL6 (ELOVL fatty acid elongase 6)
- F13A1 (coagulation factor XIII A chain)
- F2R (coagulation factor II thrombin receptor)
- F2RL1 (F2R like trypsin receptor 1)
- F5 (coagulation factor V)
- FADS1 (fatty acid desaturase 1)
- FAM171A1 (family with sequence similarity 171 member A1)
- FAT1 (FAT atypical cadherin 1)
- FDFT1 (farnesyl-diphosphate farnesyltransferase 1)
- FGF2 (fibroblast growth factor 2)
- FGFBP1 (fibroblast growth factor binding protein 1)
- FGFR4 (fibroblast growth factor receptor 4)
- FTH1 (ferritin heavy chain 1)
- FTL (ferritin light chain)
- GEM (GTP binding protein overexpressed in skeletal muscle)
- GINM1 (glycosylated integral membrane protein 1)
- GRN (granulin precursor)
- HBA1 (hemoglobin subunit alpha 1)
- HGFAC (HGF activator)
- HMGCR (3-hydroxy-3-methylglutaryl-CoA reductase)
- HMGCS1 (3-hydroxy-3-methylglutaryl-CoA synthase 1)
- HMOX1 (heme oxygenase 1)
- HRH1 (histamine receptor H1)
- HS6ST2 (heparan sulfate 6-O-sulfotransferase 2)
- IDI1 (isopentenyl-diphosphate delta isomerase 1)
- IFITM3 (interferon induced transmembrane protein 3)
- IFNGR1 (interferon gamma receptor 1)
- IGFN1 (immunoglobulin like and fibronectin type III domain containing 1)
- IL10RB (interleukin 10 receptor subunit beta)
- IL13RA1 (interleukin 13 receptor subunit alpha 1)
- ITM2B (integral membrane protein 2B)
- ITM2C (integral membrane protein 2C)
- ITPRIPL2 (ITPRIP like 2)
- JAK1 (Janus kinase 1)
- KIF23 (kinesin family member 23)
- KLF2 (KLF transcription factor 2)
- LAPTM4A (lysosomal protein transmembrane 4 alpha)
- LDLR (low density lipoprotein receptor)
- LPIN1 (lipin 1)
- LRP10 (LDL receptor related protein 10)
- LRP11 (LDL receptor related protein 11)
- LRP6 (LDL receptor related protein 6)
- LSS (lanosterol synthase)
- MAP1LC3B2 (microtubule associated protein 1 light chain 3 beta 2)
- MAST3 (microtubule associated serine/threonine kinase 3)
- MCRIP1 (MAPK regulated corepressor interacting protein 1)
- MFAP3 (microfibril associated protein 3)
- MFAP3L (microfibril associated protein 3 like)
- MFGE8 (milk fat globule EGF and factor V/VIII domain containing)
- MICA (MHC class I polypeptide-related sequence A)
- MKNK2 (MAPK interacting serine/threonine kinase 2)
- MPZL2 (myelin protein zero like 2)
- MSMO1 (methylsterol monooxygenase 1)
- MVK (mevalonate kinase)
- MYRF (myelin regulatory factor)
- NALCN (sodium leak channel, non-selective)
- NBR1 (NBR1 autophagy cargo receptor)
- NCOA4 (nuclear receptor coactivator 4)
- NDFIP1 (Nedd4 family interacting protein 1)
- NDFIP2 (Nedd4 family interacting protein 2)
- NEO1 (neogenin 1)
- NFE2L3 (NFE2 like bZIP transcription factor 3)
- NR4A1 (nuclear receptor subfamily 4 group A member 1)
- OSMR (oncostatin M receptor)
- PAH (phenylalanine hydroxylase)
- PEX1 (peroxisomal biogenesis factor 1)
- PIP (prolactin induced protein)
- PLK4 (polo like kinase 4)
- PRKCB (protein kinase C beta)
- PSAP (prosaposin)
- PTPRF (protein tyrosine phosphatase receptor type F)
- PTPRS (protein tyrosine phosphatase receptor type S)
- PTPRU (protein tyrosine phosphatase receptor type U)
- PTTG1IP (PTTG1 interacting protein)
- RHOB (ras homolog family member B)
- RNF130 (ring finger protein 130)
- RNF149 (ring finger protein 149)
- SCD (stearoyl-CoA desaturase)
- SERINC1 (serine incorporator 1)
- SERINC3 (serine incorporator 3)
- SERINC5 (serine incorporator 5)
- SET (SET nuclear proto-oncogene)
- SGMS2 (sphingomyelin synthase 2)
- SLC35F3 (solute carrier family 35 member F3)
- SLC38A2 (solute carrier family 38 member 2)
- SLC3A2 (solute carrier family 3 member 2)
- SLC43A2 (solute carrier family 43 member 2)
- SLC49A4 (solute carrier family 49 member 4)
- SLC6A17 (solute carrier family 6 member 17)
- SLC71A2 (solute carrier family 71 member 2)
- SNTB1 (syntrophin beta 1)
- SPINT2 (serine peptidase inhibitor, Kunitz type 2)
- SQLE (squalene epoxidase)
- SQSTM1 (sequestosome 1)
- STEAP3 (STEAP3 metalloreductase)
- TAX1BP1 (Tax1 binding protein 1)
- TGFBR1 (transforming growth factor beta receptor 1)
- TM7SF3 (transmembrane 7 superfamily member 3)
- TMC4 (transmembrane channel like 4)
- TMEM185B (transmembrane protein 185B)
- TMEM248 (transmembrane protein 248)
- TMEM59 (transmembrane protein 59)
- TNFRSF10B (TNF receptor superfamily member 10b)
- TNFRSF10D (TNF receptor superfamily member 10d)
- TNFRSF12A (TNF receptor superfamily member 12A)
- TNFRSF21 (TNF receptor superfamily member 21)
- TNFSF9 (TNF superfamily member 9)
- TRIB3 (tribbles pseudokinase 3)
- TSPAN3 (tetraspanin 3)
- TYRO3 (TYRO3 protein tyrosine kinase)
- UGCG (UDP-glucose ceramide glucosyltransferase)
- UNC5B (unc-5 netrin receptor B)
- VPS37B (VPS37B subunit of ESCRT-I)
- ZG16B (zymogen granule protein 16B)
- ZNF714 (zinc finger protein 714)

Down-regulated or lower (146):
- C1D (C1D nuclear receptor corepressor)
- SLC39A8 (solute carrier family 39 member 8)
- NUDT18 (nudix hydrolase 18)
- AKAP12 (A-kinase anchoring protein 12)
- NEU1 (neuraminidase 1)
- PDRG1 (p53 and DNA damage regulated 1)
- MT1F (metallothionein 1F)
- MRC2 (mannose receptor C-type 2)
- NCOR1 (nuclear receptor corepressor 1)
- DUOX1 (dual oxidase 1)
- RNF111 (ring finger protein 111)
- PTTG1 (PTTG1 regulator of sister chromatid separation, securin)
- PIGX (phosphatidylinositol glycan anchor biosynthesis class X)
- PPP2R2D (protein phosphatase 2 regulatory subunit Bdelta)
- DOP1A (DOP1 leucine zipper like protein A)
- DNAH9 (dynein axonemal heavy chain 9)
- PPP1R2B (PPP1R2 family member B)
- TASP1 (taspase 1)
- ZNF101 (zinc finger protein 101)
- COQ7 (coenzyme Q7, hydroxylase)
- B3GLCT (beta 3-glucosyltransferase)
- ABCC9 (ATP binding cassette subfamily C member 9)
- TPM4 (tropomyosin 4)
- SON (SON DNA and RNA binding protein)
- MKS1 (MKS transition zone complex subunit 1)
- SMAD3 (SMAD family member 3)
- KLHL23 (kelch like family member 23)
- TIPE1 (TNF alpha induced protein 8 like 1)
- ARL6IP1 (ARL6 interacting reticulophagy regulator 1)
- COMMD6 (COMM domain containing 6)
- SMN1 (survival of motor neuron 1, telomeric)
- TMEM39A (transmembrane protein 39A)
- PIP5K1A (phosphatidylinositol-4-phosphate 5-kinase type 1 alpha)
- NR2F2 (nuclear receptor subfamily 2 group F member 2)
- ZXDC (ZXD family zinc finger C)
- BRSK2 (BR serine/threonine kinase 2)
- GPX1 (glutathione peroxidase 1)
- BORA (BORA aurora kinase A activator)
- SELENOM (selenoprotein M)
- HSBP1 (heat shock factor binding protein 1)
- RBMS1 (RNA binding motif single stranded interacting protein 1)
- AMN1 (antagonist of mitotic exit network 1 homolog)
- MAZ (MYC associated zinc finger protein)
- MFSD6 (major facilitator superfamily domain containing 6)
- PDE4A (phosphodiesterase 4A)
- STARD5 (StAR related lipid transfer domain containing 5)
- MRPL12 (mitochondrial ribosomal protein L12)
- TCEANC2 (transcription elongation factor A N-terminal and central domain containing 2)
- PGBD2 (piggyBac transposable element derived 2)
- ABRACL (ABRA C-terminal like)
- ZNF335 (zinc finger protein 335)
- TCIRG1 (T cell immune regulator 1, ATPase H+ transporting V0 subunit a3)
- GFOD1 (Gfo/Idh/MocA-like oxidoreductase domain containing 1)
- AKT1S1 (AKT1 substrate 1)
- TTLL7 (tubulin tyrosine ligase like 7)
- MED29 (mediator complex subunit 29)
- IDUA (alpha-L-iduronidase)
- CHMP4C (charged multivesicular body protein 4C)
- ALDH1A3 (aldehyde dehydrogenase 1 family member A3)
- UBL5 (ubiquitin like 5)
- ARHGEF40 (Rho guanine nucleotide exchange factor 40)
- UHMK1 (U2AF homology motif kinase 1)
- RLIM (ring finger protein, LIM domain interacting)
- MGMT (O-6-methylguanine-DNA methyltransferase)
- CDK6 (cyclin dependent kinase 6)
- COA5 (cytochrome c oxidase assembly factor 5)
- GNB5 (G protein subunit beta 5)
- EIF4EBP1 (eukaryotic translation initiation factor 4E binding protein 1)
- HMGN4 (high mobility group nucleosomal binding domain 4)
- PROSER1 (proline and serine rich 1)
- DAB2 (DAB adaptor protein 2)
- RNF169 (ring finger protein 169)
- COQ4 (coenzyme Q4)
- MLXIPL (MLX interacting protein like)
- RYBP (RING1 and YY1 binding protein)
- MAPK14 (mitogen-activated protein kinase 14)
- CCDC85B (coiled-coil domain containing 85B)
- HPCAL4 (hippocalcin like 4)
- GON7 (GON7 subunit of KEOPS complex)
- XYLT2 (xylosyltransferase 2)
- SETMAR (SET and mariner transposase domain methyltransferase)
- ZNF496 (zinc finger protein 496)
- TMEM102 (transmembrane protein 102)
- TMEM68 (transmembrane protein 68)
- NHLRC3 (NHL repeat containing 3)
- ZNF799 (zinc finger protein 799)
- KMT2C (lysine methyltransferase 2C)
- ZNF22 (zinc finger protein 22)
- DENND6A (DENN domain containing 6A)
- TOMM5 (translocase of outer mitochondrial membrane 5)
- TBC1D32 (TBC1 domain family member 32)
- MAP3K12 (mitogen-activated protein kinase kinase kinase 12)
- ZNF805 (zinc finger protein 805)
- CMC1 (C-X9-C motif containing 1)
- ARNT2 (aryl hydrocarbon receptor nuclear translocator 2)
- VAMP4 (vesicle associated membrane protein 4)
- TLE5 (TLE family member 5, transcriptional modulator)
- TDG (thymine DNA glycosylase)
- SNRPF (small nuclear ribonucleoprotein polypeptide F)
- XTBD1 (XRN2 binding domain containing 1)
- FBXO33 (F-box protein 33)
- AHI1 (Abelson helper integration site 1)
- DAP (death associated protein)
- ZNF608 (zinc finger protein 608)
- MKRN3 (makorin ring finger protein 3)
- ADIRF (adipogenesis regulatory factor)
- MIGA2 (mitoguardin 2)
- ZC3H6 (zinc finger CCCH-type containing 6)
- IQCJ-SCHIP1 (IQCJ-SCHIP1 readthrough)
- ASAP3 (ArfGAP with SH3 domain, ankyrin repeat and PH domain 3)
- MT2A (metallothionein 2A)
- FLCN (folliculin)
- DST (dystonin)
- RNASEH2C (ribonuclease H2 subunit C)
- MIER2 (MIER family member 2)
- COX11 (cytochrome c oxidase copper chaperone COX11)
- GINS2 (GINS complex subunit 2)
- ALDH1A1 (aldehyde dehydrogenase 1 family member A1)
- TMCC3 (transmembrane and coiled-coil domain family 3)
- SEMA3A (semaphorin 3A)
- SEPTIN7 (septin 7)
- FNIP1 (folliculin interacting protein 1)
- SRD5A3 (steroid 5 alpha-reductase 3)
- MT1E (metallothionein 1E)
- DYNLL2 (dynein light chain LC8-type 2)
- NFKBIE (NFKB inhibitor epsilon)
- DHRS2 (dehydrogenase/reductase 2)
- ENO1 (enolase 1)
- MT1X (metallothionein 1X)
- TTC9C (tetratricopeptide repeat domain 9C)
- AGA (aspartylglucosaminidase)
- RASSF2 (Ras association domain family member 2)
- RNF138 (ring finger protein 138)
- ELF4 (E74 like ETS transcription factor 4)
- PLEKHH2 (pleckstrin homology, MyTH4 and FERM domain containing H2)
- PLEKHJ1 (pleckstrin homology domain containing J1)
- CNTLN (centlein)
- CXXC5 (CXXC finger protein 5)
- NEK2 (NIMA related kinase 2)
- PEX7 (peroxisomal biogenesis factor 7)
- EWSR1 (EWS RNA binding protein 1)
- ARHGEF35 (Rho guanine nucleotide exchange factor 35)
- MID2 (midline 2)
- FAM117B (family with sequence similarity 117 member B)
- TYW3 (tRNA-yW synthesizing protein 3 homolog)
- MLH3 (mutL homolog 3)
